FAM78A
Homo sapiens, Harmonizome dataset CM4AI KOLF21J CRISPRi Gene Perturbation Atlas

family with sequence similarity 78, member A.  (NCBI Entrez Gene Database, 286336)

Set type: gene perturbation
Association: gene-gene perturbation associations by differential expression of gene A following perturbation of gene B
Measurement: gene expression by RNA-seq

Increased expression (208):
ELF5 OR2B6 TBX18 OR10A3 CYP4A11 CCL5 GJB3 OR2J3 PAX3 RSPO1 GFRA4 DNASE1L2 LRRD1 MS4A4E PI16 DUXB XAF1 HTR5A PLIN1 CYP2E1 NXPH3 ADH1C FABP4 SLC10A5 OR6J1
CYP4B1 HOXB3 ACADL TSSK1B ISLR2 LKAAEAR1 APOA5 SPAG8 STEAP4 GPR26 ARHGEF15 TRPV5 CYP4F12 SOWAHB GALR3 CPLX4 OIT3 PRR29 MS4A12 LOC128125816 FYB1 STING1 ERVW-1 BEND2 TYROBP
CXCL13 SLC1A7 APOBEC3A C1QTNF9B GUCY1A1 CLXN SPMIP9 TEKTL1 PRRT1B FAM246C EZHIP MUCL3 TMEM270 SPATA46 CALHM5 TMPRSS3 TTR MYOG TLR6 LRIT3 CKM MAGEB2 PTTG2 RAET1G SLCO1B3
HRH1 S100B TATDN1 THBS3 RASD1 RTL1 F5 CSAG3 HNF1A GDF9 GPR85 OR2D3 UPK3A ASCL2 AKR1B10 BPI UGT2B15 KLHL41 IL21R SPATA4 SPATA3 CPA2 ENTPD8 EVPLL DGCR6
CPSF4L RSAD2 SHOX2 RGS11 EBLN1 RAD51AP2 GPR12 AQP3 CRYBB3 MEIS1 ISL2 TEKT1 OR13G1 CASQ1 CNGB1 TEX29 GJC2 GOLGA8Q RIIAD1 FOXS1 PHACTR3 GSC2 ALDH3A1 THBD EGR2
TTC16 TFF2 ANTXRL ANKRD55 UTS2B CRHBP TAGAP PHOX2A PCDHGB4 VAX2 LAMP3 PRR15L CCNO SPECC1 PSMA1 GH1 PRRX1 SIRPB1 AMER2 NR2E1 SLC28A1 PXT1 TRPM1 TBC1D26 STOML3
ERMN OR4M2 LANCL3 TAS2R46 IL12A GBA3 BPIFC FRMPD2 GDI1 NPR2 SIPA1L2 RBM20 SYTL2 VEGFA CHMP1B SOX3 MTHFD1 UPK3B DSG3 ANAPC16 GABRG1 IFIT1B HYKK ADCY9 LOC102723564
C4orf51 ANKRD13C TMEM35A NHSL3 PDSS1 SYCP2L CREM KCNQ1 RBM44 AFP CACUL1 CTXN1 MRPS12 HIBCH BAG1 RORB LRR1 DHRS12 HBS1L ASB7 TRIM6 HMGA2 AQP5 TSN ITLN2
NUDT4 TONSL NDUFA9 ARHGAP22 NME1 NTAQ1 POP5 ZDHHC19

Decreased expression (118):
- SULT1A3 (sulfotransferase family 1A member 3)
- LRRC55 (leucine rich repeat containing 55)
- SOX30 (SRY-box transcription factor 30)
- PIGZ (phosphatidylinositol glycan anchor biosynthesis class Z (Gwada blood group))
- ADAM20 (ADAM metallopeptidase domain 20)
- OR9H1 (olfactory receptor family 9 subfamily H member 1 (gene/pseudogene))
- MAPK8IP2 (mitogen-activated protein kinase 8 interacting protein 2)
- NUTM2A (NUT family member 2A)
- GDF15 (growth differentiation factor 15)
- RGPD8 (RANBP2 like and GRIP domain containing 8)
- CASS4 (Cas scaffold protein family member 4)
- LRRC43 (leucine rich repeat containing 43)
- ZNF703 (zinc finger protein 703)
- WDR26 (WD repeat domain 26)
- TSSK4 (testis specific serine kinase 4)
- KCNMB1 (potassium calcium-activated channel subfamily M regulatory beta subunit 1)
- PDE7B (phosphodiesterase 7B)
- OGG1 (8-oxoguanine DNA glycosylase)
- RAPSN (receptor associated protein of the synapse)
- BHLHE40 (basic helix-loop-helix family member e40)
- RUNDC3B (RUN domain containing 3B)
- ACOT12 (acyl-CoA thioesterase 12)
- SERPINE2 (serpin family E member 2)
- OPRL1 (opioid related nociceptin receptor 1)
- FAM167B (family with sequence similarity 167 member B)
- TNFSF4 (TNF superfamily member 4)
- COL4A6 (collagen type IV alpha 6 chain)
- FAS (Fas cell surface death receptor)
- SPRYD3 (SPRY domain containing 3)
- FMOD (fibromodulin)
- TTC22 (tetratricopeptide repeat domain 22)
- DRC5 (dynein regulatory complex subunit 5)
- UBXN10 (UBX domain protein 10)
- SPEF1 (sperm flagellar and cilia associated 1)
- C10orf105 (chromosome 10 open reading frame 105)
- C19orf85 (chromosome 19 open reading frame 85)
- RPGRIP1 (RPGR interacting protein 1)
- GOLGA8K (golgin A8 family member K)
- FBN3 (fibrillin 3)
- FCN3 (ficolin 3)
- GDF6 (growth differentiation factor 6)
- TMEM209 (transmembrane protein 209)
- EFCAB13 (EF-hand calcium binding domain 13)
- MAMLD1 (mastermind like domain containing 1)
- SMIM47 (small integral membrane protein 47)
- GCSAM (germinal center associated signaling and motility)
- SDS (serine dehydratase)
- SUDS3 (SIN3A corepressor complex component SDS3)
- GPATCH2L (G-patch domain containing 2 like)
- AP4B1 (adaptor related protein complex 4 subunit beta 1)
- MED4 (mediator complex subunit 4)
- TAF6 (TATA-box binding protein associated factor 6)
- PRAG1 (PEAK1 related, kinase-activating pseudokinase 1)
- TCF24 (transcription factor 24)
- ZNF600 (zinc finger protein 600)
- ARSG (arylsulfatase G)
- CORT (cortistatin)
- RBMS3 (RNA binding motif single stranded interacting protein 3)
- OR6A2 (olfactory receptor family 6 subfamily A member 2)
- CLTRN (collectrin, amino acid transport regulator)
- COL24A1 (collagen type XXIV alpha 1 chain)
- TLR3 (toll like receptor 3)
- KISS1R (KISS1 receptor)
- TSPAN18 (tetraspanin 18)
- LRFN4 (leucine rich repeat and fibronectin type III domain containing 4)
- FBXL12 (F-box and leucine rich repeat protein 12)
- TMUB2 (transmembrane and ubiquitin like domain containing 2)
- SEC24A (SEC24 homolog A, COPII component)
- ZNF415 (zinc finger protein 415)
- CDC23 (cell division cycle 23)
- MOB3C (MOB kinase activator 3C)
- RBPMS (RNA binding protein, mRNA processing factor)
- RO60 (Ro60, Y RNA binding protein)
- BMPR1A (bone morphogenetic protein receptor type 1A)
- LRIG1 (leucine rich repeats and immunoglobulin like domains 1)
- HSD17B3 (hydroxysteroid 17-beta dehydrogenase 3)
- JUP (junction plakoglobin)
- ENTPD1 (ectonucleoside triphosphate diphosphohydrolase 1)
- PDSS2 (decaprenyl diphosphate synthase subunit 2)
- PRMT9 (protein arginine methyltransferase 9)
- MTDH (metadherin)
- MAIP1 (matrix AAA peptidase interacting protein 1)
- DPF3 (double PHD fingers 3)
- LETM2 (leucine zipper and EF-hand containing transmembrane protein 2)
- ANGPTL7 (angiopoietin like 7)
- ZFP36 (ZFP36 zinc finger CCCH-type)
- SPATA18 (spermatogenesis associated 18)
- ATP10D (ATPase phospholipid transporting 10D (putative))
- SMC1B (structural maintenance of chromosomes 1B)
- LCMT1 (leucine carboxyl methyltransferase 1)
- NARF (nuclear prelamin A recognition factor)
- STIM2 (stromal interaction molecule 2)
- PLIN2 (perilipin 2)
- SMIM12 (small integral membrane protein 12)
- IKZF1 (IKAROS family zinc finger 1)
- PLD6 (phospholipase D family member 6)
- C17orf113 (chromosome 17 open reading frame 113)
- ZNF778 (zinc finger protein 778)
- TEKT3 (tektin 3)
- DNHD1 (dynein heavy chain domain 1)
- SCYL3 (SCY1 like pseudokinase 3)
- UBAP1L (ubiquitin associated protein 1 like)
- TUBG1 (tubulin gamma 1)
- FDX1 (ferredoxin 1)
- PROCR (protein C receptor)
- ARK2C (arkadia (RNF111) C-terminal like ring finger ubiquitin ligase 2C)
- WDFY3 (WD repeat and FYVE domain containing 3)
- ANKRD16 (ankyrin repeat domain 16)
- NPRL3 (NPR3 like, GATOR1 complex subunit)
- IQUB (IQ motif and ubiquitin domain containing)
- ANO1 (anoctamin 1)
- ARHGEF11 (Rho guanine nucleotide exchange factor 11)
- ARL5B (ARF like GTPase 5B)
- MYH11 (myosin heavy chain 11)
- HELB (DNA helicase B)
- TNMD (tenomodulin)
- GPR180 (G protein-coupled receptor 180)
- SRP68 (signal recognition particle 68)
